Gene set: NTPCR
Species: Homo sapiens
Database: Harmonizome dataset LINCS L1000 CMAP CRISPR Knockout Consensus Signatures
Description: nucleoside-triphosphatase, cancer-related.  (NCBI Entrez Gene Database, 84284)
Link: https://ncbi.nlm.nih.gov/gene/84284
Set type: gene perturbation
Association: gene-gene associations by differential expression of gene A following perturbation of gene B
Measurement: gene expression by L1000 assay

Increased expression (250):
S100A7, NUSAP1, CSTA, KRT15, POU2AF1, ADD3, JCHAIN, LCN2, CXCL12, LGALS13, NDN, STEAP1, PI3, SRGN, AK4, PSMD10, ICAM2, MARCKSL1, IMPA2, NRGN, GTPBP8, RPS5, MZB1, NTS, NQO2,
TMEM38B, BNIP3L, SNCA, PUF60, CA12, RPS4Y1, NMU, RPIA, PITX3, TFPI, DCXR, MDK, MAL, LSM5, ASH2L, CLEC11A, SERPINB3, POLE2, SERPINB9, CCDC85B, CIAO3, MCUB, AKAP12, H1-10, TFF3,
CDKN1B, PTTG1, CKS2, DDIT4, RARRES1, NQO1, CCL5, CD48, COL6A3, HLA-DOB, AKR7A2, RBM3, LSM1, MT1HL1, SRPX, SMAGP, CDK14, SNHG32, FAM171A1, MUC5AC, MYBL1, HPF1, SLC35A5, DLGAP5, CD2,
AKR7A3, PSMB9, ARMCX6, TNFRSF17, KLRB1, HTRA1, MT1H, ERLIN2, CCL20, BUB3, COL1A2, SERPINE2, EVI2A, NCK1, TCEA1, CSRP3, LYZ, CDC20, PDZK1IP1, GDF3, ANP32E, CEACAM5, RFC5, S100A8, KRT5,
RPS9, FST, DPEP1, SERPINB4, SLC2A4RG, KRT1, H2AC6, PLPBP, SLAMF7, EIF5A, HNRNPL, PRKAR2B, NVL, BIRC5, GYPC, MT1X, NUDT11, ALDH9A1, TMEM14B, HAL, UBR7, NMT2, HMGB2, BPHL, ECI2,
KRCC1, NEK2, APOBEC3G, NDUFS7, MAT2B, TMT1A, LTA4H, MME, LGALS2, ODC1, IFT52, CIRBP, TMEM45A, MTMR11, GMDS, IER3IP1, RPP40, NUP37, GNG7, GZMK, TGFA, KRT14, SPINK5, GLTP, CXCL3,
DHRS3, ENO2, COL3A1, BAMBI, PRPF4, HMGN4, FSTL1, CD3D, NLRP2, LMNB1, TNFAIP8, TFF1, S100A12, HSDL2, LEFTY1, SPRR2B, SET, RPL14, ASB13, PADI2, CCNB1, KRT16, MRPS10, ALDH5A1, CBR3,
PTGES, TUBB2A, ABHD10, PRKACB, SIRT5, SPARC, CRLF1, FAM162A, NAT1, PPP3CB, MT1G, HMGB3, GABRP, GLRX5, CHMP6, LTB, MCUR1, ADORA2B, RRAS2, PLAAT4, SEPHS1, VCAN, CRYBG1, PNMA2, CHST2,
TOR3A, FLOT2, AOC1, SPATS2, AGA, DEFB1, IGFBP2, PKP1, MMP1, RPL36, PPIH, CALML3, POLE3, ZNF185, HMG20B, VRK1, GLDC, GALNT6, PLBD1, PRDX4, GUK1, TFDP1, CTNNB1, RNF138, TECR,
HS2ST1, NUCKS1, GPX4, F2R, NXT2, CD3E, PSRC1, BBOX1, ITM2C, CFDP1, SLC3A1, SH3BGRL, CCL19, RLIG1, TPX2, PLIN3, NCAPG2, EEF1B2, PCCB, ENOPH1, VTCN1, FNTA, QRSL1, GSTZ1, LSM2

Decreased expression (250):
MAP7, CADM1, TENT5A, CHGB, RHOBTB3, TGFBI, LGALS3BP, RTN2, ANKRD10, MGLL, HSPA1A, TCTA, KLF9, PHACTR2, HSPB8, NEAT1, CYP4B1, AHR, TPD52L1, NR4A2, STK26, GNAS, MFAP5, L1CAM, PLA2G2A,
SIK1, SERPING1, MX1, TNS3, STMN2, IRS2, TGM2, MIR22HG, MECOM, CD163, EPB41L3, MEIS1, FMOD, INSM1, TPBG, GRN, NIT1, ACSL1, SST, PLXNB2, LRRFIP1, DYNLL1, CUX1, PFKFB3, GPNMB,
DDX21, ANXA3, SLC20A1, BRD4, ST6GALNAC5, SLC25A13, QPRT, MET, SAMD4A, GADD45A, SLCO4A1, SLC38A1, PCSK1, EGR2, COBLL1, FRY, ADH1B, GULP1, PDZRN3, INPP4B, DST, SLC2A5, PEG10, ZMIZ1, PPL,
RET, SPATS2L, OBSL1, ARHGEF3, DAAM2, TFRC, RTN4, RNASE1, SV2C, STK10, SLC7A6, C1QA, VSIG4, SH3BP4, C1QB, ATF3, RND3, TIMP3, ADAMTS1, NPTN, SPRY2, ETS1, COL11A1, PDE4DIP, GSN,
FILIP1L, VGLL4, TCIM, PSCA, TTN, LIMCH1, HSD17B6, GRIA2, HSD17B2, KANK1, ATP6V1C1, SLC19A2, KRT7, SUSD6, CD14, SPRY1, LEPROT, PCDH17, CHGA, KCNK3, RBPMS, TENT4A, SMARCC2, FIS1, DHRS2,
ATP6AP1, IL1R1, PIGG, ABCB1, GLS, DUSP10, PPP1R15A, FOSB, PLEKHM1, IRAK1, HMOX1, OXA1L, PDGFD, SDC2, CCL2, HSPA6, INPP5A, TSC22D2, ITGAM, GOLGA8A, NLGN4X, GUCY1A1, PON3, EGR1, ARPP19,
ITGB6, NFASC, DHRS7, USP6NL, RANBP2, MAN2A1, BEX4, IGF2R, KLF6, SOX11, GPC3, MPPED2, ABAT, CEACAM6, NR4A1, SLC1A3, SLC75A1, SOWAHC, MPDZ, DNAJA1, SMAD7, MEST, ORMDL2, SPON1, WDR19,
ELF4, RNFT1, ASPH, MFAP4, ASS1, LPIN1, ESRP1, TMOD1, DUSP3, GALNT2, STAT6, KLF7, C1orf116, LAMC2, FAM30A, LEF1, UTP14A, TIPARP, TMPRSS2, SPR, GCG, MMP2, TP53BP2, BID, CRISP3,
BCL6, KIF5B, STAM, IL1R2, ANKRD11, GPATCH8, LOC105375355, PI4KA, MPZL2, MBNL2, GOLIM4, TARP, CTSA, LYPD1, VLDLR, WASL, TASOR2, USP47, SCARB2, SENP6, REC8, LITAF, MBL2, SERINC1, SGCE,
DKK1, MYC, TM4SF1, KCNK1, EDNRB, TNNC1, ZNF331, PHIP, HSPH1, IFIT1, MS4A4A, CCN3, SPRED2, KTN1, CCDC6, DUSP2, CFB, AMOTL2, ZBTB10, GPX3, VCL, IL13RA2, POLR2D, RPS6KA3, ACP5
